olaparib_HS-578T
Homo sapiens, Harmonizome dataset Tahoe Therapeutics Tahoe 100M Perturbation Atlas

olaparib perturbation in HS-578T cell line (Tahoe Therapeutics)

Set type: drug perturbation
Association: gene-drug perturbation associations by differential expression of gene following drug perturbation
Measurement: gene expression by RNA-seq

Increased expression (100):
- TIMP3 (TIMP metallopeptidase inhibitor 3)
- SOD2 (superoxide dismutase 2)
- DPYSL3 (dihydropyrimidinase like 3)
- ARRDC3 (arrestin domain containing 3)
- SERPINE1 (serpin family E member 1)
- STAT1 (signal transducer and activator of transcription 1)
- PSD3 (pleckstrin and Sec7 domain containing 3)
- SMAD3 (SMAD family member 3)
- PTMA (prothymosin alpha)
- PARP14 (poly(ADP-ribose) polymerase family member 14)
- NAMPT (nicotinamide phosphoribosyltransferase)
- KLF7 (KLF transcription factor 7)
- FBXO32 (F-box protein 32)
- LOXL2 (lysyl oxidase like 2)
- NPM1 (nucleophosmin 1)
- MYH9 (myosin heavy chain 9)
- CENPF (centromere protein F)
- CADM1 (cell adhesion molecule 1)
- TOP2A (DNA topoisomerase II alpha)
- COL1A2 (collagen type I alpha 2 chain)
- TNIP1 (TNFAIP3 interacting protein 1)
- ZNF292 (zinc finger protein 292)
- UBC (ubiquitin C)
- APOLD1 (apolipoprotein L domain containing 1)
- TPM4 (tropomyosin 4)
- RIGI (RNA sensor RIG-I)
- COL1A1 (collagen type I alpha 1 chain)
- TENT5A (terminal nucleotidyltransferase 5A)
- MX2 (MX dynamin like GTPase 2)
- BHLHE40 (basic helix-loop-helix family member e40)
- RNF220 (ring finger protein 220)
- HSP90AB1 (heat shock protein 90 alpha family class B member 1)
- B2M (beta-2-microglobulin)
- YWHAZ (tyrosine 3-monooxygenase/tryptophan 5-monooxygenase activation protein zeta)
- NFKBIZ (NFKB inhibitor zeta)
- PRKCSH (PRKCSH beta subunit of glucosidase II)
- YBX1 (Y-box binding protein 1)
- OGA (O-GlcNAcase)
- JAK2 (Janus kinase 2)
- RPS6 (ribosomal protein S6)
- COL4A1 (collagen type IV alpha 1 chain)
- UBR5 (ubiquitin protein ligase E3 component n-recognin 5)
- IFIT3 (interferon induced protein with tetratricopeptide repeats 3)
- CSGALNACT1 (chondroitin sulfate N-acetylgalactosaminyltransferase 1)
- PRELID2 (PRELI domain containing 2)
- ROBO1 (roundabout guidance receptor 1)
- RARB (retinoic acid receptor beta)
- GAPDH (glyceraldehyde-3-phosphate dehydrogenase)
- SLC6A6 (solute carrier family 6 member 6)
- ANXA2 (annexin A2)
- GBE1 (1,4-alpha-glucan branching enzyme 1)
- CFB (complement factor B)
- CD44 (CD44 molecule (IN blood group))
- HAS2 (hyaluronan synthase 2)
- EIF2AK2 (eukaryotic translation initiation factor 2 alpha kinase 2)
- DHRS3 (dehydrogenase/reductase 3)
- HIF1A (hypoxia inducible factor 1 subunit alpha)
- SLC39A14 (solute carrier family 39 member 14)
- MKI67 (marker of proliferation Ki-67)
- SAMD9 (sterile alpha motif domain containing 9)
- RNF145 (ring finger protein 145)
- YWHAQ (tyrosine 3-monooxygenase/tryptophan 5-monooxygenase activation protein theta)
- PAPPA (pappalysin 1)
- ADAM9 (ADAM metallopeptidase domain 9)
- EEF1A1 (eukaryotic translation elongation factor 1 alpha 1)
- POSTN (periostin)
- SKIC3 (SKI3 subunit of superkiller complex)
- SPTBN1 (spectrin beta, non-erythrocytic 1)
- LDHA (lactate dehydrogenase A)
- IFIH1 (interferon induced with helicase C domain 1)
- COL3A1 (collagen type III alpha 1 chain)
- SETD5 (SET domain containing 5)
- PLEKHA4 (pleckstrin homology domain containing A4)
- AOPEP (aminopeptidase O (putative))
- GBP1 (guanylate binding protein 1)
- CKAP5 (cytoskeleton associated protein 5)
- ARL6IP1 (ARL6 interacting reticulophagy regulator 1)
- KIAA1217 (KIAA1217)
- PARP9 (poly(ADP-ribose) polymerase family member 9)
- PLSCR1 (phospholipid scramblase 1)
- PABPC1 (poly(A) binding protein cytoplasmic 1)
- DDX60L (DExD/H-box 60 like)
- SDC4 (syndecan 4)
- HNRNPU (heterogeneous nuclear ribonucleoprotein U)
- OPTN (optineurin)
- NREP (neuronal regeneration related protein)
- SMC4 (structural maintenance of chromosomes 4)
- IFI44L (interferon induced protein 44 like)
- CSF1 (colony stimulating factor 1)
- HSP90AA1 (heat shock protein 90 alpha family class A member 1)
- SPAG9 (sperm associated antigen 9)
- EEF1G (eukaryotic translation elongation factor 1 gamma)
- ADM (adrenomedullin)
- IFI6 (interferon alpha inducible protein 6)
- HMGB2 (high mobility group box 2)
- SBF2 (SET binding factor 2)
- WSB1 (WD repeat and SOCS box containing 1)
- P4HA1 (prolyl 4-hydroxylase subunit alpha 1)
- PHIP (PHIP subunit of CUL4-Ring ligase complex)
- ELF2 (E74 like ETS transcription factor 2)

Decreased expression (100):
CDH13, IGFBP3, NDRG1, HMGA2, COL6A3, NKAIN3, COL5A1, SPOCK1, STC1, JARID2, CXCL8, ITGA2, NALF1, EXT1, ADAMTS6, ASPH, FBN1, PDE10A, EFNA5, FN1, SEMA5A, SPARC, DOCK5, ZSWIM6, DCBLD2,
LOX, NAV1, SLC4A7, SLC5A3, COL6A1, GLIS3, LIMS1, MYO10, HSP90B1, RUNX1, RABGEF1, CLMP, COL6A2, F3, SIPA1L3, ST3GAL1, SLC24A3, IARS1, GRB10, PTPRG, FMNL2, AGAP1, TGFBI, MRPS6, TMEM158,
PHLDA1, MAP4K4, ASAP1, HSPA5, MICAL2, HYCC1, SRGAP1, ERRFI1, COL7A1, EGFR, MTSS1, FNDC3B, ITPR1, PALM2AKAP2, RAB2A, HIVEP2, ZBTB38, EGR1, ANTXR2, PLEC, ACTG1, AFF3, LAMC1, RAB7A, NEK10,
NOTCH2, PDLIM5, MACF1, HIPK2, ACTN1, ECE1, NAV2, IGF2BP2, TMEM165, NEDD4L, MTDH, HM13, GNB1, RFX8, BTBD9, ARHGAP22, EPHB1, PTK2, PDIA5, KDM7A, GOLGB1, ANO10, AGO2, VCAN, SLC38A2
